Set: abamectin-7218
Species: Homo sapiens
Database: Harmonizome dataset CMAP Signatures of Differentially Expressed Genes for Small Molecules
Set type: small molecule perturbation
Association: gene-small molecule associations by differential expression of gene following small molecule perturbation
Measurement: gene expression by microarray

Increased expression (97):
- ABCC2 (ATP binding cassette subfamily C member 2)
- ADAMTS7 (ADAM metallopeptidase with thrombospondin type 1 motif 7)
- ADARB1 (adenosine deaminase RNA specific B1)
- APC (APC regulator of Wnt signaling pathway)
- ASAP3 (ArfGAP with SH3 domain, ankyrin repeat and PH domain 3)
- ASNS (asparagine synthetase (glutamine-hydrolyzing))
- ATAT1 (alpha tubulin acetyltransferase 1)
- AVPR1B (arginine vasopressin receptor 1B)
- CACNB4 (calcium voltage-gated channel auxiliary subunit beta 4)
- CATSPERZ (catsper channel auxiliary subunit zeta)
- CHAC1 (ChaC glutathione specific gamma-glutamylcyclotransferase 1)
- CHST10 (carbohydrate sulfotransferase 10)
- CNNM1 (cyclin and CBS domain divalent metal cation transport mediator 1)
- COL10A1 (collagen type X alpha 1 chain)
- CPD (carboxypeptidase D)
- CRYBG2 (crystallin beta-gamma domain containing 2)
- CYP39A1 (cytochrome P450 family 39 subfamily A member 1)
- CYP3A4 (cytochrome P450 family 3 subfamily A member 4)
- DCAF1 (DDB1 and CUL4 associated factor 1)
- DDIT3 (DNA damage inducible transcript 3)
- DDIT4 (DNA damage inducible transcript 4)
- DNAJA4 (DnaJ heat shock protein family (Hsp40) member A4)
- DPY19L1 (dpy-19 like C-mannosyltransferase 1)
- DRD2 (dopamine receptor D2)
- DSC2 (desmocollin 2)
- DTNA (dystrobrevin alpha)
- DUSP1 (dual specificity phosphatase 1)
- DYRK1B (dual specificity tyrosine phosphorylation regulated kinase 1B)
- EZR (ezrin)
- FGF18 (fibroblast growth factor 18)
- FKBP10 (FKBP prolyl isomerase 10)
- FLT3LG (fms related receptor tyrosine kinase 3 ligand)
- FUS (FUS DNA/RNA binding protein)
- GABBR1 (gamma-aminobutyric acid type B receptor subunit 1)
- GCNT1 (glucosaminyl (N-acetyl) transferase 1)
- GRB10 (growth factor receptor bound protein 10)
- GRM8 (glutamate metabotropic receptor 8)
- HDLBP (high density lipoprotein binding protein)
- HOXB3 (homeobox B3)
- HOXD9 (homeobox D9)
- ICAM1 (intercellular adhesion molecule 1)
- IGFBP5 (insulin like growth factor binding protein 5)
- IKBKE (inhibitor of nuclear factor kappa B kinase subunit epsilon)
- INHBE (inhibin subunit beta E)
- KIAA0087 (KIAA0087 lncRNA)
- KLF9 (KLF transcription factor 9)
- KLHL22 (kelch like family member 22)
- KLHL28 (kelch like family member 28)
- LAPTM5 (lysosomal protein transmembrane 5)
- LDLRAD4 (low density lipoprotein receptor class A domain containing 4)
- LY6G6C (lymphocyte antigen 6 family member G6C)
- MAP3K9 (mitogen-activated protein kinase kinase kinase 9)
- MATN3 (matrilin 3)
- MST1 (macrophage stimulating 1)
- MTA1 (metastasis associated 1)
- NCAPH2 (non-SMC condensin II complex subunit H2)
- NCR2 (natural cytotoxicity triggering receptor 2)
- NEDD9 (neural precursor cell expressed, developmentally down-regulated 9)
- NFKBIB (NFKB inhibitor beta)
- NLE1 (notchless homolog 1)
- NOL12 (nucleolar protein 12)
- NUPR1 (nuclear protein 1, transcriptional regulator)
- OCA2 (OCA2 melanosomal transmembrane protein)
- PAX3 (paired box 3)
- PCDHB17P (protocadherin beta 17 pseudogene)
- PIM1 (Pim-1 proto-oncogene, serine/threonine kinase)
- PRF1 (perforin 1)
- PSG1 (pregnancy specific beta-1-glycoprotein 1)
- PTCRA (pre T cell antigen receptor alpha)
- PTPN11 (protein tyrosine phosphatase non-receptor type 11)
- PTPN22 (protein tyrosine phosphatase non-receptor type 22)
- PTPRCAP (protein tyrosine phosphatase receptor type C associated protein)
- RBBP9 (RB binding protein 9, serine hydrolase)
- RCHY1 (ring finger and CHY zinc finger domain containing 1)
- RELB (RELB proto-oncogene, NF-kB subunit)
- RGS9 (regulator of G protein signaling 9)
- SEC14L5 (SEC14 like lipid binding 5)
- SH3GL3 (SH3 domain containing GRB2 like 3, endophilin A3)
- SLC25A37 (solute carrier family 25 member 37)
- SLC44A1 (solute carrier family 44 member 1)
- SLC67A1-AS (SLC67A1 antisense RNA)
- SLC7A11 (solute carrier family 7 member 11)
- SOS2 (SOS Ras/Rho guanine nucleotide exchange factor 2)
- SPRY2 (sprouty RTK signaling antagonist 2)
- SRCAP (Snf2 related CREBBP activator protein)
- STC1 (stanniocalcin 1)
- SYNJ1 (synaptojanin 1)
- TCF3 (transcription factor 3)
- TCP10L3 (t-complex 10 like 3 (pseudogene))
- TLR2 (toll like receptor 2)
- TMPRSS2 (transmembrane serine protease 2)
- TXNIP (thioredoxin interacting protein)
- USP34 (ubiquitin specific peptidase 34)
- VEGFA (vascular endothelial growth factor A)
- VIPR1 (vasoactive intestinal peptide receptor 1)
- YY2 (YY2 transcription factor)
- ZNF277 (zinc finger protein 277)

Decreased expression (97):
ACVR2B, ADGRA3, ADGRE5, ALDOC, BMAL2, BTF3P12, C14orf132, C9orf40, CBX7, CCDC88C, CD302, CEBPA, CLDN15, DLEU2, DNAJB2, DNAL4, DOCK1, DSN1, EOGT, EYA2, FA2H, FBXW12, FLCN, GAN, GATA6,
GATB, GHR, GINS4, GLI3, GUSBP3, HAUS6, HCFC2, HPSE, IRAK4, KBTBD4, KCNS3, KRT13, LOC100287590, LOC642236, LOC730101, LRIG1, LRP5, MAPKBP1, MBOAT2, MGAT1, NBEAL2, NCAM2, NCSTN, NEAT1, NKAIN1,
NR1D2, NRSN2, NUP62CL, PAFAH2, PEX11A, PLD2, PLIN3, PP14571, PSME3IP1, PTDSS2, QTRT1, RAB23, RASSF1, RFX7, ROM1, RWDD3, SALL2, SARS2, SLC25A22, SLF2, SPINK4, STEEP1, STK16, STXBP1, SUZ12P1,
TBL1XR1, TIMM50, TMEM254, TMEM62, TMUB2, TRAPPC14, VPS54, WDR6, WWC2, XRCC3, ZBTB3, ZMYM1, ZNF226, ZNF253, ZNF276, ZNF35, ZNF430, ZNF573, ZNF652, ZNF675, ZNF767P, ZNF85
